Organism: Mus musculus
Source: Enrichr library HDSigDB Mouse 2021
Set type: gene signatures collected for Huntington's disease research
Resource: https://www.hdinhd.org/

Genes (438):
Rasgef1a, Wnk4, Upb1, Agt, Bean1, Rragd, Cap2, Rab40b, Smarca1, Dgat2l6, Ctxn1, Slc4a11, Lynx1, Slc1a6, Epor, Greb1l, Islr2, Itpka, Ppp1r1b, Kctd1, Rcn1, Psd, Insyn2b, Zfyve28, Fndc9,
Pradc1, Rasgrp1, Smim24, P3h1, Rnf207, Hook2, Tmem116, Pgam2, Kcnq5, Stmn2, Ryr3, Tcf7, Rgs7bp, Atp2b2, Tbc1d30, Ccm2, Camkk1, Vill, Trank1, Dlg2, Asl, Sez6, Abcc8, Tnnt2, Baz1a,
Adamts3, Pwwp2b, Arhgef7, Septin5, Zfpm1, Aldh1a7, Ly6h, Kcnip2, Klf16, Rgs9, Osbpl5, Noxred1, Lrrtm1, Chrna7, Gli1, Htr2c, Cyria, Rarb, Neto1, Shisa7, Hrh3, Fgf3, Ppp3ca, Ecel1, Ryr1,
Krt9, Rbp4, Sbsn, Phyhip, Rbfox1, Phex, Col9a2, Gpr83, Ptpn5, Rin1, Actn2, Fras1, Acvr1c, Slit1, Cnksr2, Kdm4b, Fam78a, Fbxl16, Ankrd35, Fam163b, Lingo3, Lrrc10b, Sh3rf2, Arpp21, Guf1,
Gipc2, Rps6ka4, Kctd16, Slc24a4, Grm3, Gnb5, Pcp4, Tbx22, Rasl10a, Rhobtb2, Pcsk9, Lrrk2, Pcsk2, Pwwp3a, Dusp14, Gnal, Chdh, Abi3bp, Elapor1, Baiap2, Pak6, Elmod1, Spock3, Dcx, Smarcd3,
Gabrd, Oprk1, Slc4a4, Ptpn7, Csdc2, Rln1, Cpne9, Plxdc1, Chrdl2, Ablim2, Gdpd5, Tmem117, Efcc1, Akap5, Pou6f2, Oprd1, Drd2, Camk1g, Celf5, Ackr2, Atf6, Ppl, Tmprss9, Cd4, Vsig8,
Tspan2, Pitpnm2, Smoc1, Pmepa1, Coa5, Wnt8b, Cacng4, Cpne5, Inf2, Rasgef1b, Retn, Acvrl1, Lrfn2, Rap1gap, Itga9, Wt1, Pdzd2, Syne1, Fam240a, Pde10a, Slc34a3, Slc45a3, Dclk1, Arhgap20, Ntng1,
Hpca, Mas1, Myh7b, Spata2l, Adcy9, Neto2, Begain, Pcdh20, Arid3b, Sec14l1, Hrk, B3gnt2, Arhgap33, Slit3, Camk2a, Stk32a, Tdrp, Ttyh1, Myo5b, Kcnh4, Smpd3, Pde7b, Ap1s1, Kalrn, Dlgap2,
Cttnbp2, Npas2, Musk, Adcy5, Cish, Myt1l, Sowaha, Grm5, Ppp1r1a, Gpr12, Plk5, Marchf11, C2cd2l, Mei1, Tbkbp1, Sprr1a, Rasd2, Ppp4r4, Tamalin, Plekhg4, Adora2a, Icam5, Olfm3, Camk4, Grpr,
Scn4b, Camk2n1, Aff3, Cacna1h, Kcns2, Ccl25, Jcad, Sipa1l1, Rgs8, Brms1, Dclk3, Baalc, Rem2, Tcerg1, Tmem210, Diras2, Gng3, Tnfrsf13c, Dlgap3, Gpr52, Grin2c, Wfs1, Pcdh19, Obscn, Necab2,
Crabp2, Pdhb, Sumo3, Hlf, Tnfrsf25, Chat, Mgat5b, Drd1, Akt3, Prima1, Klhl35, Htr4, Penk, Kazn, Cacnb2, Cnr1, Ccdc177, Sobp, Inpp5j, Trpc3, Tesc, Mxd1, Slc18a3, Greb1, Hbegf,
Bcr, Epha10, Pitpnm3, Slc5a7, Ngef, Camkk2, Shank3, Gsg1l, Asb16, Kcnq2, Grm1, Nrn1l, Rgs14, Ppp1r7, Cracdl, Scube3, Utrn, Sema3a, Prkcz, Neu2, Sftpc, Mllt10, Chgb, Fst, Abcc12,
Camk2n2, Pcp4l1, Dleu7, Chn1, Cyld, Anks1b, Hsd11b1, Prmt8, Il17rc, Igfbp6, Trib3, Ppp1r16b, Mri1, Tbc1d8, Scn11a, Ncor1, Npb, Add2, Dusp23, Stard10, Ankk1, Gprin3, Phactr1, Pfkp, Drd4,
Kcnb1, Camk2b, Epb41l4b, Thsd7a, Ddit4l, Lrrn3, Tmem44, Inpp4a, Ippk, Jsrp1, Sh2d5, Gng7, Sohlh1, Drc2, Pard3, Kcnh3, Itpr1, Hras, Arhgef9, Arhgef39, Plcb1, Adra2c, Homer1, Nr1d2, Tle2,
Inhba, Gpr6, Zswim6, Sfmbt2, Grm4, Pxdn, Tnfrsf4, Traip, Myl6b, Fancb, Gprasp2, Rarres1, Atp6v1c2, Ppp1r9a, Krt10, Flrt3, Drc1, Wdr6, Pde1b, Ivns1abp, Trpc6, Zp1, Camkv, Lmo2, Tacr1,
Ece2, Tiam2, Acy3, Calb1, Xkr8, Syt2, Sec14l3, Tmem121b, Tmprss6, Ier5l, Kcnt1, Thbs4, Serpind1, Zmat4, Trh, Tmod1, Slc8a2, Il33, Ptch2, Grin2a, Myh7, Atp2b1, Gpr26, Sorcs2, Dgkb,
Ttll11, Coch, Dagla, Gpr88, Itga11, Gpx6, Slc38a8, Agfg2, Pdp1, Syndig1l, Rgs4, Madd, Rxrg, Rpl15, Crh, Crocc, Copg1, St8sia3, Tmprss5, Macrod1, Rspo1, Asb11, Synpr, Slc9a5, Ajm1,
Prkcb, Dpy19l3, Krtap20-24, Kcnab1, Kctd17, Cobl, Atg9a, Odf4, Ano3, Dmkn, Ddn, Vrk1, Rgs11

Gene set: Differentially Expressed Genes In R6/2 LNA-SCB Vs WT LNA-SCB Mice GSE85126
Study: GSE85126
